# BD-18-MM33_10uM

Organism: Homo sapiens
Source: Harmonizome dataset NIBR DRUG-seq U2OS MoA Box Gene Expression Profiles
Set type: drug perturbation
Association: gene-drug perturbation associations by differential expression of gene following drug perturbation
Measurement: gene expression by RNA-seq

Dose=10uM, 3-[4-(Biphenyl-4-sulfonylamino)-phenyl]-N-hydroxy-acrylamide, Histone Deacetylase (HDAC) Inhibitors targeting HDAC9, HDAC5, HDAC7, HDAC8, HDAC11, HDAC10 (Novartis, 5353765)

Increased expression (1205):
MT1E, MT1X, CYP4F2, TIMP1, IRGM, SLC5A5, EEF1D, GAST, ATP6V0B, RPS5, TMPRSS9, CYP4F3, RPL28, SLC25A21, ISG15, RPL8, SHD, DHRS2, MT2A, CLU, EGFL7, MT3, RPL3L, CCN2, GPX4,
MMP10, ATP1B2, MMP13, SQSTM1, PHLDA2, LOC112694756, STMN4, COX6A1, RPL18, MRPL13, HBA2, RPS18, TMEM205, RPL18A, PLK5, DISP3, DYNLL2, ZNHIT1, CSF3, GSTP1, HBA1, POLR2L, CDH17, DNAJB1, UBA52,
TCN2, OAZ1, PLK3, JPT1, CHGA, MT1H, PRDX1, ELOB, MAP2K3, MICA, FTCD, NOSIP, RPS10, CKB, CIB1, UBB, PAEP, TUSC2, RPLP2, NR4A1, P4HB, AVPI1, TNFSF9, PRR20G, CPA4,
DCXR, HPCAL1, FABP4, CSRP1, RPS2, MRPL55, ATG101, DNAH3, BLVRB, MMP1, CGREF1, AREG, ACOT7, ADRM1, CTSB, RRM2, PARP16, GABRD, TUBB2B, METRNL, VGF, RPL38, SUPT5H, RPL36, ARID5A,
RPL23, DUSP2, DDIT3, C11orf96, MSRB1, GRN, MT1G, MAFK, APEH, PRPH2, HSPA1A, IER2, ZNRD2, THEM6, ACOT1, IFI30, OSER1, COL26A1, PIM3, ARRDC4, SCRT1, RACK1, UBL5, RNASEH2A, RALY,
RPS28, MAP1LC3B, FAM89B, DNAI1, SLC2A3, GCAT, RPL29, TXNIP, RNF138, CARHSP1, SRXN1, MYL12A, SLC25A4, RPS15, SF3B5, ARL4D, SMPD3, CAMKV, CLEC11A, KRTAP3-1, MDH2, TGFB1, HDAC5, PIKFYVE, SLC25A39,
CHRNB2, RPL35, FLNC, TRIM9, HES6, EIF4A3, C11orf86, SNRPD2, EIF3L, RSL24D1, RPL27, CBX4, HID1, TKTL1, TXNDC17, GPAA1, BIRC3, HS3ST6, ARC, PGK1, NDUFB10, ARL14, ARFGAP1, RPL19, STC1,
ASMTL, SDC4, CARD19, PCSK1N, MT1F, ACOT2, CALN1, SYN1, RPL32, TOMM20, RPL26, ADCK5, AAMDC, NDUFV1, TPRN, MAFF, DEF8, GM2A, APLP2, ELOF1, COX4I1, SOD2, MYCT1, PTPN1, SLC52A2,
BAIAP2, REEP6, PNPLA2, TK1, MAPT, KCNQ2, PRDX5, DHDH, CYSRT1, PMM1, NAA38, KHK, ZCCHC17, FAM162A, ATP6V0D1, RPL9, PLCD1, PEX16, TENT5B, CDK2AP2, APRT, SELENOM, RND1, XIRP1, GNB1L,
UNCX, IER3, ZNF669, FOS, CYP1A1, EHD1, UBE2S, CRISPLD2, TTC9B, GOLGA7B, RUNDC3A, CRB3, RIMKLA, LYPD3, HLA-A, TIMP2, PRADC1, RPL37, DRD2, EDF1, PLA2G15, ZNF114, KLHL40, SYT5, RRAD,
EIF3C, LDHA, SYP, UQCRC1, EFNA3, ZFP90, TMOD1, EPHB3, PTGS1, BIK, EXT1, PTGES, KLC3, SERTAD1, YKT6, DUSP12, INSIG1, OLFM1, MCL1, ATG4B, MRPL41, C11orf24, ATF3, YPEL3, RPS19,
MFSD12, RHBDD2, ATOX1, ARHGAP9, KIAA0319, ALKBH5, HRH3, PGF, CHST8, PER1, INPP5K, TUBB2A, SSR4, ALDOC, CD320, CEP131, KLHL21, RPS13, RPS21, RPS16, BOLA2B, EIF4EBP2, CTAG1A, METTL23, CBR1,
PPM1J, PPY, ANTKMT, CDPF1, MC5R, ATG2A, MKNK2, RNASE7, NGFR, LRRC23, NR4A3, CHAC1, DUSP18, RPL4, CDH15, ANKRD37, MAX, SREBF1, KATNB1, PLAUR, TPRG1L, RPL7A, MAPK8IP2, RPL11, ZER1,
NXF1, RAB3A, FAU, RPS9, HES7, GRB2, BBS12, YIF1A, CHMP1B, RNF114, IL11, ING1, WIPF3, PLD6, ACSBG1, VDAC2, NUDT22, RRP9, CCDC85B, ETV7, FRG2, BCL2L12, FSCN1, SMIM29, COQ8A,
ABTB1, NANS, IFT22, MPV17L2, UPP1, UBL7, FOXO1, MAPK8IP1, GDAP1L1, ETHE1, ROPN1L, JSRP1, PDK4, NDUFA2, ERRFI1, TMEM198, RHEBL1, ZKSCAN5, RPUSD1, EIF3K, SNN, ABCA7, TPT1, SNAI1, TUBB4B,
UBXN1, TMC8, NDRG1, IL11RA, TPPP, LRWD1, PARD6A, HSPA1B, VAMP1, CRYM, DACT3, SYNGR2, GADD45B, PLAT, HAP1, PKD1, SERPINB1, PCMT1, AMDHD2, CXCL8, CRYBA4, EHBP1L1, TACC1, MAP1LC3B2, SLC39A3,
NPRL2, MYO1F, INAFM1, SNX8, LPCAT3, TMEM59L, SLC16A3, C19orf53, CCS, SLC25A44, RHOB, PHETA1, CYTH4, ORMDL2, TMEM184B, POLR2F, PFDN5, SCN4A, SLC17A7, SIGIRR, PAG1, ALAS1, TMEM269, SORT1, IRF8,
PPP1R3C, ACTN2, UBALD2, MAP1S, MIGA2, CDC20, PLEC, TTC21A, ZC3H12A, EPAS1, ACAA1, KLF2, BOP1, BUD31, CD55, DNAAF3, RAET1G, ZNF606, SPANXN3, ZDHHC11B, PRKCG, SNAP29, GCDH, MAST3, ATP5F1D,
ETNK2, C1QL1, DENND3, SCG2, TBC1D16, RPL36AL, CD40, PPP2R5B, ENPP2, IFI6, PI4K2A, CCDC184, DPCD, MARK4, NAA10, KIFC2, PPP1R12C, SLC35E4, RAP1GAP, RELL2, POLR2H, SLC25A25, DENND2C, BRINP1, UNC5B,
PLEKHO2, RPS25, DUSP5, RPS24, SPSB3, TSPAN33, PI3, NSMF, FOSB, PIP4P1, INO80B, NQO2, INTS5, CD83, CRLF1, PLEKHB2, CCND3, STX1A, SNF8, DBI, MAN1C1, WIPI1, IGSF8, TMCC2, ETFB,
MED9, AGFG2, GTF2B, SWI5, WSCD1, MRNIP, HMOX2, LGALS3, TECR, KCTD5, RHOF, MED29, NATD1, ATP5F1B, GMPR, ASB6, CHPF, TNFRSF10B, SIRT2, MTMR14, PSMD4, CHLSN, HS6ST1, TMEM41B, DRC9,
POLR2J, NEURL3, TOM1L2, AHRR, RAB24, EIF2B2, ETFBKMT, ATP5MC3, TMEM86A, HLA-E, PPP1R1A, ADPRHL1, MRPL10, C19orf81, TRAPPC6A, DRC7, TAF10, HPCAL4, CLSTN1, GSTT2, ENO2, MTSS1, RAB5C, EGR4, LCMT1,
CYB5R1, FDFT1, CDKN2D, PHKG2, HTR3A, ANKZF1, DAGLB, NLRP1, ARG2, TUBA4A, RNF185, OSBPL2, AKR1C2, DLL3, MRPL40, PLXNA3, ARID3B, FAM117A, B3GAT3, RNF24, FLYWCH2, RPLP1, SLC9A1, PCID2, IQGAP2,
DPYSL4, MAP3K13, SLC66A2, QSOX1, GABARAPL2, MBD1, ZFYVE27, ZFP36, SUN1, FAM222A, FAM234A, PPP1R15A, JMJD6, SGSM1, SUPT6H, CBFA2T2, PIGH, VWA5A, FAM53C, ATP6V0C, EVI5L, SERINC3, RGS16, SLC25A19, WNT9A,
USP20, NFKBIE, CABIN1, WHRN, ROGDI, ERN1, ULK1, CHST12, COPE, CD82, RNF227, RPL3, SLC30A3, LSR, SEC11C, COX5B, TMEM52, GPRIN1, IQCE, OASL, TAOK2, CALCOCO1, SLC38A12, CSRNP1, COLQ,
C1orf50, BBC3, TUFM, ZMIZ2, ALAD, POP5, ZMYND10, PXMP4, CTC1, CREG1, SHF, TMEM151A, UFD1, SNCB, ACADS, SCN3B, COX6B1, FBL, POLR3H, HGS, METRN, NTMT1, CRK, ARRDC1, SNRNP25,
MIA, RUVBL2, TCF15, RASGRP2, GNG7, NDUFA8, RNASET2, SNAPC4, DPM1, MAP3K9, GDF11, GUK1, DENND6B, RNF40, ARSA, GFPT2, EMC3, UROS, MEI1, PREB, KCTD17, ZNF841, CLEC16A, SMARCD2, CIAO2B,
JUND, IPO13, GIT1, ENKD1, EPOR, C2orf81, ABAT, COX5A, DHRS7B, VAT1, GMFG, CLPTM1, CCDC32, BRMS1L, ZNF10, NPC1, KDM7A, LRRC73, SAMD4B, C2CD2L, SLCO4A1, VAMP3, CYSTM1, SMPD1, TEKT4,
ADM, PTX3, SIRT4, SLC23A1, JMJD4, TDRKH, SURF1, NCOA3, ASL, CTNS, SERTAD2, CD59, ESS2, LPIN1, RHOV, LMTK3, TCTA, TRIM62, CDC42EP2, SERF2, PSMD2, DGAT1, VAX2, RUBCN, WRAP53,
TNFRSF12A, SLC25A42, PSMG3, SAPCD2, GPX3, ACSL3, SARM1, GDE1, SDHAF1, SAR1A, NKIRAS2, PPP1R16A, RDH12, BSG, TMBIM6, R3HCC1, TOLLIP, PSEN1, HMGCS1, ADRB2, TSNAX, IRF3, POMGNT2, SNX11, YPEL4,
C1orf226, SIRAL2, MADD, MCOLN1, HARBI1, SIRT7, SLC8B1, NOP53, ENGASE, NDUFA3, CHKA, ADIPOR2, BAMBI, KANK3, GBA2, TEDC2, LMAN2L, PTPN5, PSMD3, SELENOO, PDE4DIP, SLC38A1, EZR, RPL31, CXCL3,
CCDC134, RNFT2, ABCC10, COX14, RASD2, ITPKA, BNIP3, FBRSL1, CNNM2, ZCCHC14, S100A9, MAP3K14, DGCR6L, TALDO1, ABHD17A, UBTD1, NDUFA11, CLIP2, RGS2, CLTB, RAB4B, EIF2B3, SLC45A4, FRAT2, RPS27,
TFIP11, SDF2L1, SOWAHC, GALNT18, ETV5, ZBTB48, PHF1, SLC30A1, RPL15, SCYL1, LGMN, FRY, BAIAP3, SPATC1L, RPL10A, RETREG3, SBF1, BCAP31, MMP9, MAN2B1, CXADR, SH2D4B, CLSTN3, FAHD2B, POP7,
N4BP3, TSTD1, SLC35A2, MAL2, AMN1, SLC35D4, ARRB2, TBCC, CCDC28B, MAFA, GALR2, DAPK3, OCEL1, SACK1G, HOXA1, TMEM179B, GYS1, ATP6V1D, PFKFB4, KCTD11, EIF1AD, AKAP13, SLC27A5, ZC3H10, PRMT2IP,
WIPI2, SMAP2, SLC38A10, SBSN, FOXK2, QDPR, FAM229B, FLNB, SYF2, TRMT112, GRIPAP1, ZMAT5, MUL1, TMEM120B, INSIG2, GMCL1, ABHD2, PPM1E, IDH3A, UBE2QL1, GHDC, SOX8, NOMO2, GCH1, CLBA1,
CXorf49B, INAFM2, NIT1, TANGO2, SFTPA2, SH2D3C, NRIP3, FOXO4, IFT27, MANF, SLCO5A1, HAGH, SPINK1, SORBS1, PTTG1IP, ACAP3, CPEB4, HMGXB3, LRRC46, EXOSC4, SARAF, TENT5C, FARP2, TMEM145, STARD3,
GALK1, ZSWIM7, ZNF778, TMEM141, CYFIP2, TAOK3, ZFYVE1, PDCD11, TBC1D13, HBEGF, SLC35C1, PLD3, RAB40C, BET1L, HABP4, SMIM24, GGA1, DALRD3, PYCR3, CIAO1, GRK5, SYT12, TSEN54, TMEM120A, SEMA4F,
CASP9, BORCS6, PGP, CEMIP, ELF3, SPATA2L, ZSWIM8, SLC2A14, USP35, ADAMTS15, TRAF1, DGAT2, WBP2, RIMS4, SELENOS, CYB5R3, PLCXD2, SPTAN1, ISG20, BMF, KIAA0513, VIPR2, ERCC2, SPPL2A, ENDOV,
RELT, SLC39A4, TSTD2, WDR91, C19orf73, ZNF598, OTUD3, UFSP1, AFMID, MICALL2, SNRNP48, KCNN1, TRIM49D2, ACYP2, NAT8, TP53BP1, MLF1, TAF13, PCYT2, TTYH2, CAMSAP3, TIGD3, TMEM256, ZNHIT2, ETV3,
ZFAND2A, HOXD1, SGTA, MSX2, DNAJC16, EMD, BRAT1, MMP15, GPS2, CLDN6, ABCA3, TMEM160, BMP2, TOR1B, C18orf32, MICU1, TAF1C, HDAC3, SEMA3G, ACBD7, STAT1, RTN2, FUCA1, KATNBL1, PRKCA,
CHCHD7, RAPGEF3, HLA-DQB2, PPARD, ARMC9, CA8, CYTH1, A1BG, CDK5R2, NTNG2, INPP5A, ATP6V1E1, KLF16, BICDL1, INTS1, TBC1D20, TMEM44, CFAP36, ZNF90, INKA1, SMOX, MOB2, AP5Z1, CARMIL2, APBB3,
TMEM127, CACNA1G, DUSP7, TMEM200B, DOK4, SYNJ2, CAPN5, LMTK2, STAT3, ABTB2, ZNF324, SFRP1, ABHD6, GOLGA3, GAPDH, STX10, SLX1B, AP1B1, IER5L, GSTM3, BMP6, SKI, SFI1, AURKC, POLR3K,
AAK1, RPS3, ST6GALNAC4, ZNF707, MAPK8IP3, ZNF223, ACADSB, DGKQ, TMEM255B, UBE2O, HTRA2, CAMTA2, C1S, RHPN1, TSPAN9, GPC2, TFB1M, MGAT4A, NLRP9, DSE, PMVK, VRK3, TOB1, EPHX2, FBXO33,
THAP4, EEF1G, PBX4, STK17A, MTHFR, JUP, SURF2, NAGK, ANKRD9, AP2A1, RMC1, AFTPH, PHLDB3, ORMDL3, SIPA1L3, ZNF774, TINCR, OSCP1, AUP1, REX1BD, SAT2, HMOX1, SCLY, PPFIA1, CLDN1,
SFT2D3, NDUFAF1, AKAP8L, FBXO31, MFGE8, IL6R, NDUFS7, SLC25A45, SCAND1, EEFSEC, PDZD7, SPPL2B, BORCS5, NDUFC2, LMBR1, TRAFD1, PRR5-ARHGAP8, PIGQ, SENP2, ABHD10, FAM8A1, VKORC1, EIF3G, ZNF703, CABLES2,
RBBP6, CLCNKA, MYT1, SYVN1, ASCC2, ALDH3A2, BRI3BP, SOCS3, PLLP, ARHGAP4, ZNF28, POLM, RNFT1-DT, NFYA, TOX4, SLC1A4, PELO, AGPAT1, ANKRD13D, ANKRD1, FAM43A, RCN3, WDR54, SLC39A9, PHF24,
PUSL1, MAGEH1, GMPPB, PLEKHM1, RNASE1, CAMK2N2, STK4, GON4L, CLCN7, MCRIP1, CYBC1, TIPARP, RFPL4A, KLF15, C22orf23, RNF167, ZFP41, PLA2G12A, COL5A3, FCHO1, MAPKBP1, ZBTB9, RNF126, IL4I1, IRF1,
BCAS4, FGFRL1, DHX34, WDTC1, VPS37C, DRG2, RPUSD2, AIF1L, TUBB4A, RPAIN, FAHD1, RASSF3, CALCOCO2, KIF3B, DSEL, PROX1, KIAA2013, NR4A2, HSP90AA1, MYO9B, SLC25A28, GPAT4, PRKCSH, CDK20, TMEM92,
NOP2, PRRT3, KLHL15, SLC35E1, CREB3L4

Decreased expression (1721):
TRIP6, SERPINH1, CLPTM1L, NNMT, TUBB, HDGF, HSPB1, HRNR, TPM1, PCLO, DTYMK, CMTM3, CDK4, TYMS, TMSB4X, AP1M2, TUBA1B, FHL2, FSTL1, PSMB5, TXNRD2, GNAS, KRT81, LSM7, MFAP2,
MAGED1, ANP32B, PFN1, S100A2, CRYAB, PCBD1, S100A10, KRT80, LOXL1, NDUFAF8, GNB1, RAB15, TAGLN, TFDP1, RAN, STMN1, KRT75, PHF19, CENPM, AXL, PDLIM2, CSDE1, BIRC5, SPATS2L, NME4,
RHOBTB3, MDK, RBP1, CAV1, SRMS, RBM3, ATN1, IRAK1, CAPN2, PDLIM1, LOXL4, ITGB5, FIS1, MICALL1, SHISA5, SDC1, EIF4G2, ANXA2, SRI, ANXA8L1, CKAP4, GSDMD, CTSC, LARP6, MTA3,
TSPO, RCN1, AMIGO2, HNRNPD, JTB, SUMO2, PPP1R14B, RANBP1, HDAC7, MTCH1, KCNMA1, APEX1, BRK1, COMT, HSP90AB1, TGFB1I1, ANXA1, HNRNPC, ILF3, UBE2E3, RAB34, VOPP1, STOML2, FUCA2, KCNN4,
VIM, PHLDA3, RPS27L, THY1, EDN2, SPARC, FOXD1, CCND1, CNN3, SCRN1, NUCKS1, PMF1-BGLAP, DDB2, MAGED2, MCM3, ALDH3B1, BABAM1, CCNI, URGCP-MRPS24, TLE5, TNFRSF1A, BAG2, YBX3, CDK6, HDDC2,
MAP3K20, PYCR1, COX8A, TUBB6, NUPR1, UBE2C, CCDC102A, PTMA, ERH, SNX5, XRCC6, GTF3C6, MYEOV, MARCKSL1, MYL6, CASP4, SUN3, KEAP1, SMAGP, PSMC3, PARVA, PSMB8, ANXA10, MTHFD1L, COMMD7,
TIMCC, HINT1, SPG21, MRPS18B, MMP24, TEAD2, EMP3, CD151, QPRT, TXNDC5, TUBA1C, SMYD2, HNRNPA2B1, EVA1A, USP22, KCTD14, COMMD4, RNF103-CHMP3, LYPD1, PEA15, UCK2, CDK2AP1, CCDC9B, PCLAF, AP2M1,
GNG5, ANAPC16, GPX8, COL4A2, CENPF, FRMD6, SYNPO, BID, NPM1, MAGEA3, DBN1, MOV10, SNX17, NT5C, TPGS2, SNRPC, CAPNS1, RAB32, UBTF, LRRC41, EIF6, HNRNPAB, CCDC80, SCHIP1, PEF1,
RHNO1, YBX1, PRAME, ARHGEF40, HDGFL3, SCARA3, COL1A1, UBE2E1, GPC1, TP53I3, LIMK2, REPIN1, FJX1, CCND2, NUP62, SLC12A7, ASXL1, TGFBI, COL16A1, TNNT1, MEPCE, HNRNPUL1, DNAJC5, TSEN15, NCF2,
PHPT1, ZNF580, CALM2, MARVELD1, MSANTD3, KCTD15, SHMT2, TNNT2, NFKB1, SDC2, SERPINB6, CDK14, HIGD2A, TLCD3A, LARP1, CHCHD5, CCT5, USP13, ARPC1B, SYDE1, TRIM16, USF2, FAM171A1, CMBL, SRPX,
DCTD, IL18, NELFCD, BCAT1, TAX1BP3, NCS1, PRR5L, HAPLN1, SZRD1, CMTM7, MTHFD2, C19orf33, TMEM98, PFN2, SHC1, GTF2IRD1, HNRNPK, SMARCB1, RBM14-RBM4, MYBL2, NBDY, YDJC, PON2, RNASEH1, QKI,
ADI1, TIMM13, RBX1, S100A11, TCP11L1, SGCB, ID3, MYL2, UNC13D, YWHAE, C12orf57, CNPY3, CLIC1, HRCT1, PACSIN3, ACKR3, PSORS1C1, RPN1, UFC1, TAGLN2, CAVIN1, CC2D2A, UBE2D3, CTDNEP1, TGFB2,
C1orf198, FXYD6-FXYD2, ABLIM1, C1orf53, FRMD5, RUNX2, CCDC50, ACTN1, OCIAD2, SELENOH, CALD1, SNRPB, STAT6, PGM1, HOMER3, CHRAC1, XPO1, PPP4C, HNRNPU, AJUBA, PLK2, ZNF689, HCFC1R1, CAMK1, HAX1,
CCT3, CALB2, NQO1, DMAC1, MXRA8, DUT, ARF5, MRPS7, UBE2J1, CKS1B, GLS2, RBFOX2, SMG9, YAP1, SERTAD4, LTAP1, MZT2A, GPX1, NEDD8, TMA7, ANO2, CHD3, PLAC8, SEPHS1, SIRPA,
MUC12, CHST3, UBAP2L, DNPH1, RBM10, PLEKHJ1, TLK2, RBPMS2, SORBS3, FGF1, RAB43, XBP1, EPS8L2, C22orf39, PHETA2, PDIA6, LRRC37B, TRA2A, HTR1D, FLII, CTPS1, CCNA2, PTGFRN, HSPB8, NONO,
EMB, BEX3, CCT7, MRPL30, LSM4, POLE3, CXXC5, HSPE1, MID1IP1, CERS2, TNRC18, CCNB2, SET, CTDSPL, KPNB1, DDX54, MRPS16, ATP5PB, CUEDC1, SDR39U1, C1orf216, WNT6, YWHAZ, TRIR, SEPTIN11,
KLK6, TRIOBP, TUBGCP3, SUV39H1, CUL4A, RHOA, TAF9, XRCC5, BABAM2, WDR18, B4GALT2, RASL10B, ZNF404, DDX60L, GABARAP, TMEM109, CCNJL, PSMB6, SYTL1, MAGEA8, SMIM44, MAGEA4, HCFC1, CDH13, KRT8,
PTOV1, MDFIC, ARID1A, EIF5AL1, HNRNPA3, IFITM2, PSAT1, OLFML3, NDUFB2, MICOS10, TPM2, NUDT15, EXOSC8, USP5, STK25, HMGB2, NT5DC2, EEF1A2, TMBIM1, SPACA6, CDKN2C, LTBR, CSE1L, CBX3, CNDP2,
ITPA, NSD2, MCM7, UQCC2, TRIM58, NAP1L1, RXYLT1, ANXA3, DDX17, HNRNPR, MED28, GPC4, PFDN1, MFAP5, MAGED4B, CDC42BPA, BMP4, NDUFS3, SLC7A11, EI24, RBMX, NF2, MED24, PTBP3, PKP4,
TSPAN4, SNAPC5, FADS2, TPX2, SSRP1, MAP4K4, NCSTN, FOXF2, DNAJC9, RAI14, NEK6, RCC1L, DYSF, HOXC11, ALPK2, TRO, UGP2, PDLIM7, PARD3, PHLDB1, LAYN, HSPBP1, NR2F6, RPL22L1, NPRL3,
VSTM1, MPDU1, DLG5, WIPF1, VPS72, CFH, POTEF, LINC02762, IFNGR2, PSMD8, ITM2C, SRSF3, DNAJC8, SF3B3, GPC6, CCT6A, VRK2, GLI2, DMKN, TLN1, P3H3, FAM219B, RRP36, PTPRA, PTGES2,
CRTAP, RHBDD3, MINDY4, ZCCHC3, FUS, PNMA6A, TUSC1, TLR4, TP73, ABHD14B, U2AF2, IL7R, FKBP4, PSPC1, SDK1, IGFBP5, STRN4, STARD8, ADAMTS12, TRPV4, AK5, PAPSS2, UNG, EPB41L3, PCBD2,
TRPM2, TCF25, SLC35D2, ATIC, DCTN2, SUGCT, ST6GALNAC5, RFLNB, PLXNB2, CTSL, ITGAE, NFYC, TMEM268, PCBP1, FTL, TOP2A, RNF7, FST, ATP5MC2, TNS3, NDUFA9, ANXA11, MISP, DAZAP1, RNASE3,
MGST1, ANLN, RAD23B, BANF1, MZT2B, PHLDB2, MTHFD1, SFPQ, MORF4L1, C5orf46, SRP72, UBE2L3, ZFP36L1, UBE2Z, NOTCH3, SERF1A, ZXDB, FOXS1, IL27RA, KRT18, ZNF655, KTN1, RAB7B, SRP14, CPNE2,
RARG, VAMP5, PPP2R1A, FOXM1, IFRD2, MAB21L4, UBE2R2, PXMP2, GLI3, PHGDH, DNLZ, TPM4, MMP2, SRSF7, LSM5, NDST1, MAPK12, PYM1, DAB2, DENR, MAZ, TRAM1, MYL9, TGM1, VPS28,
NCOR2, PLAGL1, ELAVL1, CUTA, SLTM, LDHB, TSPAN31, BCL2L1, PPM1M, HSPD1, REXO2, PEMT, NADK, RLIM, PTPMT1, AP2B1, APOBEC3C, HNRNPDL, GSDME, TBC1D5, HNRNPF, FGD1, ADNP, LRRN1, FAM114A1,
COX20, CAPZA1, PAICS, VBP1, NFIB, AURKA, TMEM101, RCC2, PRDX3, WNT5B, COPZ1, IPO4, MGME1, RHOBTB1, FGF13, ARFGAP2, SLC39A1, ERBIN, UNKL, WDR77, ENOSF1, GPATCH4, ITGA3, MRPL9, TAF9B,
PDXK, MYO18B, UBR5, HNRNPM, CREB1, WNT5A, TRIM47, P3H4, PTPN21, GTF3A, HACD1, SEPTIN9, CLMB, MYH9, ERBB2, GALNT14, MAP3K7CL, BAX, VPS35L, LYRM4, PARVB, FBXO7, PTPN18, CDC42, PCBP4,
UCP2, WDR1, SHISA9, CHCHD1, MORF4L2, PHF5A, NUDT8, USP24, GYG1, IFITM3, CXCL14, FLOT1, ID1, COMMD1, MMP23B, TAPBP, DHRS4L2, GNG12, TCEAL4, SPRYD4, ZNF22, SMIM10L1, RAD23A, TMED10, PRC1,
MSI2, RBMS2, TK2, WDR13, LIMS2, KCNH8, TOPBP1, TUB, NT5C3B, MAPK1IP1L, NASP, CUL1, TRIO, JADE1, PMEPA1, FKBP9, RRM1, TMEM45A, VAPA, IRS1, NHP2, RIN3, CRMP1, EIF2AK4, EBI3,
MB21D2, SMYD5, AVEN, ANP32A, RCOR3, FLRT2, MRPL12, RBMS3, CCDC152, BEST1, TRIM56, PLPP4, HIRIP3, KIF5B, DIS3L, MBOAT7, SAMD1, EPC1, RIPOR1, ZWINT, MMP14, CIAO2A, HOXA11, FKBP10, TMED1,
PANK4, ZNF395, ZNF467, GNL3L, TCF7L1, WIZ, CUEDC2, TP53, TACR1, PIANP, MELK, ZNF32, SLC25A26, VCP, TNIP1, GAREM2, MTG1, LRIG3, HMGB1, DNAJC15, ATP5MF, CTBP2, FLOT2, EIF2S2, SIPA1L1,
SETD7, BNC2, SAV1, LRP12, ARF3, TMPO, CNBP, TRIM28, ZC3H7B, DPYSL3, TMEM223, CENPA, GID8, NNT, BMP5, MRAS, TMEM200C, KHDRBS1, STAU2, ZNF219, DKC1, NR2F2, TOE1, TOMM22, CBX5,
SPATS2, PTPN14, CTSZ, SLC7A1, PNISR, AHNAK, LAMA5, INPP5D, LRP10, ZNF662, SLC5A6, MCCC2, NAE1, HOXB3, LANCL2, PKN1, F2R, PRELID1, KRT10, SSC4D, MYCBP2, PARP14, AMOTL1, BCCIP, ZDHHC2,
PLP2, MCRS1, DCBLD2, PSMB2, TMEM126A, RAB1B, MRPL15, DUSP22, SSR2, CACNB3, ZNF428, PTBP1, MANEAL, MYOF, DEK, EDN1, RPS23, ZBED11, PSRC1, SSH3, BMP1, MGAT4B, TMEM222, GSG1, ST13,
PTPRG, CENPN, PHLDA1, PPP1R11, LCTL, GPNMB, ECH1, GAS6, GINS1, HTATIP2, ERG28, SLC6A9, KDELR1, AKR1B1, LRR1, CYTL1, BIRC7, MKI67, SEM1, IKBKE, MRFAP1, COPS6, NDUFA10, RNF135, TBL1XR1,
TM9SF4, S100PBP, TNS1, GXYLT2, GSTZ1, ATXN10, FZD2, INKA2, ZYX, NME6, ENO1, TRIM8, CMSS1, LETM2, SALL2, OSBPL10, SNX6, PSMA1, MAP4, CCNY, POLA2, AIFM2, GPX7, NUAK1, TMEM123,
MED10, LRRC57, ALYREF, CBX1, SAFB, CHD1L, SHOC1, PSMA4, DPH5, FUNDC2, FAM111A, REEP3, RBM8A, MRPL20, ZBED5, PIGW, EDIL3, BEX2, DERA, DTX3, JDP2, ACTR3, POGK, RABL6, PDLIM4,
RTF2, MCM6, HNRNPA0, CISD3, ABCC3, PDCD5, SOX12, TTF2, AKIP1, JPH3, MED16, ADGRB1, PIGT, METTL9, SRSF8, GLIS2, PTPN9, KCNJ3, WLS, ZHX2, TRAF3, BCL7C, NMNAT1, CEBPD, MATR3,
GTF2IRD2B, ALDH9A1, LMNB2, MRPL14, PARP12, SLC35B1, OXCT1, IMMT, SKA2, TSPAN6, ATP5MC1, LIF, C11orf58, LDLRAD4, PTRHD1, CLNS1A, RBBP7, CDCA4, EIF4EBP1, NAT14, WWC3, ADAM9, NPEPPS, LRFN4, MAP1B,
SND1, RPL7L1, SMAD7, RNASE12, FBXW4, COA3, SACK1H, ATP5F1E, PITX1, ADGRG1, DNAJC21, C8orf33, NDUFS6, DMTN, CDH24, URI1, SGSM2, MED22, PPP1R13L, RUSC1, PPIE, NOL3, TREX1, RIN2, PRRC2B,
VPS54, WDR33, PHAX, XPC, DDTL, KIRREL1, CANX, ARPP19, GDI2, MSL3, COL12A1, WWP2, ATRAID, RNF5, ANAPC15, YY1, USP1, ALG14, MTLN, SEMA4C, BCAR1, TM4SF1, APOBEC3B, DMAC2, HSPB2,
NDUFS2, MAGEA1, SF3A3, CSDC2, NDUFC1, HHAT, SELENOF, DTX3L, CMPK1, SOX9, NREP, ST20-MTHFS, C5orf24, ACAA2, MCM5, FANCD2, GATD1, ITGB3BP, MVB12B, MAF1, YWHAQ, CRTC3, LAMB1, MCFD2, TCF7L2,
DHRS4, HOXB7, SMAD3, PDGFRB, SPC25, ARHGEF39, CCNG1, ARHGAP31, HOXC6, KLHL42, EIF2AK2, RAB27A, RABL3, DNPEP, TENM3, RIPOR2, SLC71A2, ZKSCAN2, YJU2, ECHDC1, RPRD1B, NRSN2, ECI1, TRIM5, ADGRE5,
ARL6IP5, WTAP, TMEM18, RTL8B, DPP7, PDCD2, PKN2, MUS81, CIRBP, LPP, LSM6, TRIM38, TOR1A, RGS19, ZC4H2, IPO5, PARD6G, DPEP3, PLAC9, C11orf68, DGKA, ABL1, TMED9, HDLBP, FAM120A,
CDCA3, AK4, CHORDC1, MRPL52, RBMS1, SMCO4, PTPRF, SMARCD1, SSH1, CTBP1, ADORA2B, OTUB1, UQCRB, ACOD1, VEGFB, CYREN, MRPS11, HPS4, ADAR, EEF1A1, PLK1, CCDC43, PPIL1, FIZ1, LMNB1,
BOD1, KCMF1, SOAT2, NCAPH2, SRSF2, KRT34, SYNJ2BP-COX16, FIBCD1, MRPL49, IMMP2L, LNP1, ADGRA3, USP25, PCK2, SOCS5, UGDH, KIF2C, HNRNPA1, SLC35F2, PRNP, BAZ1B, RAD21, ITGBL1, MAP7D1, OGFRL1,
EFEMP2, MLLT11, THOC7, C12orf75, PDAP1, PPP4R1, CSNK1D, ALPP, UPF2, WWC1, ZNF747, COL8A1, PBX3, ZNF33A, ALPL, IQSEC2, HNRNPH3, MELTF, RNPEP, CSK, TMED3, NIPSNAP2, PDGFA, FBLIM1, TRAF3IP2,
NME1-NME2, ADAMTS6, JADE2, PSMD7, MSL1, WASHC2C, RBM39, SCMH1, RHOC, ZBED3, NCK2, HOXA10, IRF2BP2, STEAP3, PLAU, MCUR1, PARP2, FCMR, SHROOM3, RPLP0, MAPKAP1, TACO1, DNAJB12, TRPC4AP, SSU72,
FIGN, POLE4, IL13RA1, CDC42EP1, ZMYM3, G3BP2, MOB3B, MTMR2, WSB2, KIAA0232, P4HTM, MKKS, HACD2, ARID1B, ARPIN-AP3S2, CCL2, ZNF644, SEPTIN7, LZTS2, GPR176, FPGS, FKBP3, CISD2, CDC123, ALDH18A1,
C1orf122, PSTPIP2, AP1S1, SNRPA1, MRPL33, ZFHX4, NTM, ASPSCR1, CCT4, SCAF11, RFTN1, GDNF, INTS14, CCNB1, EPB41L2, SLC25A3, GALNT15, TMEM230, KIF4A, STRA6, RUNX1, SYNGR3, INPP4B, BAIAP2L1, KCNK6,
PBDC1, COPZ2, EWSR1, FXYD5, SNRPA, PDGFC, SLC25A51, MEMO1, SEPTIN8, CPA5, GAR1, LIMCH1, FEN1, KCNK1, ETF1, EIF2S3, PSMC5, EIF4B, MDFI, LYN, PRRX2, ZNF609, ELOVL6, C8orf82, DHRS11,
NEURL1B, SNRNP40, TMPRSS3, ERCC6L2, BACE2, NCKAP1, CAPRIN1, SMURF2, CWC27, TZMP1, CBFB, IPO9, SLAMF7, PIEZO1, IKBIP, MRPL3, TNFRSF14, SART3, PYROXD2, KIF15, PEX14, TACC3, MAGEA11, ORAI2, PRTFDC1,
BCL3, TBC1D9B, JPT2, DIAPH3, ANKRD40, ZNF185, CEBPG, LASP1, ESPL1, TBC1D1, WBP11, GTSE1, CARD16, CPNE1, CTF1, PCBP2, ARAP3, PUS7, COL4A1, ZRANB2, MTX3, CTXN1, HMGA2, SPIN3, LTBP3,
XPOT, SAE1, PDPN, VDAC1, VAMP8, WARS2, RNF144A, UBL4A, ALDH16A1, SP100, NIN, RFK, CDV3, DYNLL1, MAGED4, TMX2, SEMA3B, PHTF1, SLC29A1, GTPBP6, COL27A1, TREH, TRIM44, DHRSX, USP7,
ABHD4, CYFIP1, LIMS1, DEGS1, PATZ1, FASN, LAMC1, EBPL, TTC7B, RCAN3, RXRA, PSMD14, ADSL, C6orf15, CSTF2, ARSI, FMC1-LUC7L2, CSTF3, KRT33B, CDC16, BMPR2, RNF217, NRM, BOK, QSER1,
COIL, BORCS7, FNTA, ARHGEF2, GNB5, UHRF1, THOC6, OGFOD3, DNAJA4, TIMM17B, SRSF5, ZNF608, SETD9, GSTO2, INPPL1, ASIC1, ZNF260, CPSF2, ARHGAP5, ENG, LRCH3, TMSB15C, C8orf58, LANCL1, CENPV,
POLR3E, LAMTOR4, PAPOLA, BCL11A, SH3BP4, TIMELESS, PVR, LMAN2, ADD1, MLST8, PATL1, SAMD4A, RHEB, PDSS2, DNMT1, MRPS14, ZNF33B, DENND5B, HUWE1, ICE2, RFXANK, TPD52L1, NME3, SYNCRIP, FBXO17,
ISY1-RAB43, GSTK1, SYTL3, SH3KBP1, TIAM2, MAGOHB, NMT1, TMX1, RAB8A, NECTIN4, SUCLG2, PDE4A, CIAPIN1, DRAM2, CRIM1, DCBLD1, UBQLN1, AHSA1, HOXD11, SIAH1, EMC1, ZBTB45, ALKBH4, CIZ1, TCF12,
NBAS, PRPF38B, SLC39A10, ARLN, SEC14L3, ATXN1, COA6, SPATA20, AEBP1, HOXC9, PLOD3, NANOS3, PPIA, KCTD3, STXBP2, PAGE2B, FGF21, SNRPG, TMCO4, STARD3NL, NDUFAF6, GNGT2, NLRX1, AGO2, RBM23,
PLEKHG3, SENP3, CCDC74A, VGLL4, MAGEC1, IBA57, COL6A3, NUDT2, ANP32E, EPDR1, MESD, OST4, TKFC, PODNL1, S100A6, TMEM94, PKP3, BCAR3, GP6, DESI2, PDIA4, DPF2, AKT2, BLACAT1, RRS1,
POLR1A, SH3BGRL, CD70, MAP3K12, PTGES3, P2RX5, ORMDL1, ARL2, SLC1A3, PBRM1, PFKL, UQCRFS1, DNMT3A, ARHGEF1, TFG, UQCR10, XPO4, XRN2, MYO18A, ERLIN1, UXT, DLK2, RCAN2, HUNK, CDCA5,
LSM14A, CEP78, LMO1, ZBED1, SPINDOC, PCNX1, HDAC8, HINT3, HSD17B11, TRIM22, SHROOM1, SMARCA4, RAP2B, DEPDC1, APOOL, MGAT5B, FOSL2, MAGEA6, IDS, CHURC1-FNTB, SPTB, HMGB3, SLC25A24, SLC4A2, FUBP1,
TUBA3C, RIC8A, AMOTL2, C1D, PLS3, ACP2, FXN, IDH3B, CASC3, ABCC4, USP46, ZPR1, ACOT9, SLC43A3, ZNF410, CLIP1, NOL12, EIF2B5, CDCA8, ILDR2, TPGS1, SVBP, ABCF2, CDK5RAP2, ALOX5,
SFXN2, AHNAK2, NSD1, ANAPC7, SMARCA2, RTKN2, PHYHD1, COPRS, THBS1, APH1A, AOX1, BEAN1, CATSPERH, PBK, TBKBP1, DHX9, B3GLCT, JAM2, NRG1, SUPT16H, DCHS2, BCAP29, CGB3, ITGAV, NCAPH,
POLD3, DNAJC19, MUC1, KRT7, NEK7, CSNK1G3, PKN3, DIMT1, HEATR1, ESYT1, RTEL1, DSCC1, IFITM1, APOL1, SLC2A4RG, LAMTOR1, KLHL13, NDN, PHF10, GUCY1A2, TXN2, TRIM14, CFLAR, SETD1B, IMPDH1,
TGFBR2, CHCHD2, NF1, MBNL1, GNPNAT1, GMPS, SETMAR, SERP1, RCCD1, DNM1, TLNRD1, ECPAS, DOCK2, SPAG5, RPN2, HNRNPH1, LRIG1, GMEB2, WDR82, MAD2L1, RBBP9, SGF29, PUF60, FOSL1, NDUFAB1,
SDHD, KIF23, TLK1, FOXP1, PDCL, DIPK1B, HMGN1, ADORA1, DOC2A, ZFP64, SH3BP1, DPY19L1, DNAJC11, HMGN2, SNX24, GLO1, IVNS1ABP, SCFD2, DDX1, NTAN1, KIF20A, CACYBP, ARTN, SENP1, DDX3X,
SH3GLB1, BAZ2B, SYT17, HMGN3, UBFD1, KIF18B, USP3, MITD1, DENND11, WDFY3, IL17B, SMAD1, DERL2, TMPRSS4, ADCY7, TCERG1, TMCC1, TRABD2B, ELP6, CYP27B1, SRSF9

Link: https://pubchem.ncbi.nlm.nih.gov/compound/5353765
